Organism: Homo sapiens
Source: KEA3, kinase perturbations GEO library
Content: genes that change after a single kinase is perturbed (GEO study)

Genes (317):
ACTG1, ADSL, AGPAT5, ALG5, ANKRD27, APEX1, ARL8B, ARPC2, ATP1B3, ATP5MC3, ATP5PB, ATP5PF, ATP6V0B, AUP1, B4GALT5, BCLAF1, BID, BOLA2, C19orf53, C1QBP, CANX, CCNC, CCT2, CCT3, CCT4,
CDK4, CEBPA, CFAP298, CHCHD2, CHCHD3, CHORDC1, CKS2, CLNS1A, CNOT7, COCH, COIL, COQ8A, COX6C, COX7B, CST7, CTSG, CYCS, DAZAP2, DCTPP1, DDX21, DDX39A, DHX15, DKC1, DLD, DLEU1,
DNAJA1, DNAJC12, DUT, DYNLL1, EBNA1BP2, ECHS1, EEF1E1, EIF1AXP1, EIF3B, EIF3CL, EIF3I, ENOPH1, ERGIC2, ERH, ESF1, FABP5P2, FAU, FBL, GAL, GAR1, GARS1, GCSH, GINS1, GLRX5, GNB1,
GNG5, GNL3, GOLGA8EP, GRPEL1, GSPT1, GTF3A, H2AZ1, H3-3A, H4C3, HAT1, HDGF, HEBP2, HINT1, HMGB1, HMGN3, HNRNPA2B1, HPRT1, HSP90AA1, HSP90B1, HSPA8, HSPA9, HSPD1, HSPE1, HSPH1, IARS1,
IDI1, IFRD2, ILF2, IMPA1, INTS13, IRAK1, JTB, KARS1, KIAA0930, KPNA2, KTN1, LAPTM4B, LBR, LDHA, LDHB, LOC100129361, LOC643287, LOC653972, LOC728900, LOC730107, LPL, LRRC47, LSM6, LSM7, LYPLA1,
MAPK6, MATR3, MCM2, MCM3, MCM6, MIF, MLEC, MMADHC, MPO, MRPL18, MRPL19, MRPL20, MRPL3, MRPL35, MRTO4, MS4A3, MSN, MTDH, MXI1, MYB, MYC, MYCBP2, NAA15, NAE1, NCOA4,
NDUFA13, NDUFAB1, NDUFAF4, NDUFC2, NDUFS5, NHP2, NIP7, NIT2, NME1, NME1-NME2, NOL11, NOP16, NOP56, NPM1, NUCB2, NUCLEOLIN, NUP153, NUTF2, OAT, ODC1, P4HB, PDIA6, PEBP1, PFDN2, PHB2,
PITPNB, PLAC8, POLR2F, POLR2I, PPA1, PPIA, PPIB, PRDX1, PRDX6, PRG2, PRICKLE4, PRMT1, PRMT5, PRPF40A, PRTN3, PSMA1, PSMA2, PSMA3, PSMA5, PSMA6, PSMA7, PSMB3, PSMB7, PSMD14, PSMG1,
PTDSS1, PTMA, PTMAP8, PUS7, QDPR, RAD23B, RAN, REXO2, RNF138, RPA2, RPL18A, RPL36AL, RPN1, RPS10, RPS15, RPS16, RPS17, RPS26P25, RPS27A, RPS27L, RRS1, RSL24D1, RUVBL2, SEH1L, SELENOT,
SEPTIN2, SERBP1, SERPINB10, SET, SF3B5, SHLD2, SIVA1, SKP1, SLBP, SLC16A1, SLC25A36, SLC39A14, SLC43A3, SLC49A3, SLIRP, SMG1P5, SNRPD1, SNRPD2, SNRPD3, SNRPE, SNRPF, SNRPG, SNU13, SOD1, SRGN,
SRM, SRP72, SRSF1, SRSF2, SRSF3, SRSF9, SSB, SSBP1, SSR4, STK26, STRAP, SYK, SYNCRIP, TAF9, TARP, TCP1, TDP2, TENT5A, TFB2M, TFDP1, TFRC, TIMM10, TIMM13, TIMM8B, TMEM126B,
TMEM147, TMX1, TMX2, TNPO1, TOMM20, TOP1, TOP2B, TRA2B, TRIP13, TUBA1B, TUBA1C, TUBB, TXN, TXNDC5, TXNL4A, TXNRD1, TYMS, U2AF1, UAP1, UBA2, UBB, UBE2E1, UBE2S, UBE2V2, UBL5,
UNG, UQCR10, UQCRFS1, UQCRH, USP14, VAMP8, VRK1, WDR12, XAGE3, XPOT, YARS1, YBX1, YBX3, YWHAB, ZC3H15, ZMPSTE24, ZNF706

Set: SYK KNOCKDOWN HUMAN GSE54065 SAMPLE 1961
